Organism: Homo sapiens
Source: Harmonizome dataset LINCS L1000 CMAP Signatures of Differentially Expressed Genes for Small Molecules
Set type: small molecule perturbation
Association: gene-small molecule associations by differential expression of gene following small molecule perturbation
Measurement: gene expression by L1000 assay

Increased expression (28):
- HIGD1A (HIG1 hypoxia inducible domain family member 1A)
- CLU (clusterin)
- EFEMP1 (EGF-like fibulin extracellular matrix protein 1)
- RHOB (ras homolog family member B)
- 1060P11.3
- CDKN1B (cyclin dependent kinase inhibitor 1B)
- CDKN1A (cyclin dependent kinase inhibitor 1A)
- VCAN (versican)
- GATM (glycine amidinotransferase)
- SLC1A1 (solute carrier family 1 member 1)
- GATA3 (GATA binding protein 3)
- F2RL1 (F2R like trypsin receptor 1)
- FAS (Fas cell surface death receptor)
- CYFIP2 (cytoplasmic FMR1 interacting protein 2)
- ATF5 (activating transcription factor 5)
- DDB2 (damage specific DNA binding protein 2)
- SESN1 (sestrin 1)
- HMOX1 (heme oxygenase 1)
- ZMAT3 (zinc finger matrin-type 3)
- HTATIP2 (HIV-1 Tat interactive protein 2)
- HSPB8 (heat shock protein family B (small) member 8)
- TFPI (tissue factor pathway inhibitor)
- SLC30A1 (solute carrier family 30 member 1)
- EGFR (epidermal growth factor receptor)
- ZBTB18 (zinc finger and BTB domain containing 18)
- GSE1 (Gse1 coiled-coil protein)
- MT1E (metallothionein 1E)
- ACAT1 (acetyl-CoA acetyltransferase 1)

Decreased expression (21):
- ASNS (asparagine synthetase (glutamine-hydrolyzing))
- CD24 (CD24 molecule)
- DLK1 (delta like non-canonical Notch ligand 1)
- GABRP (gamma-aminobutyric acid type A receptor subunit pi)
- IGFBP3 (insulin like growth factor binding protein 3)
- IGHM (immunoglobulin heavy constant mu)
- IGKC (immunoglobulin kappa constant)
- IGKV3-20 (immunoglobulin kappa variable 3-20)
- IGKV4-1 (immunoglobulin kappa variable 4-1)
- IGL (immunoglobulin lambda locus)
- IGLJ3 (immunoglobulin lambda joining 3)
- LGALS3BP (galectin 3 binding protein)
- LYZ (lysozyme)
- MMP7 (matrix metallopeptidase 7)
- PLA2G7 (phospholipase A2 group VII)
- PRAME (PRAME nuclear receptor transcriptional regulator)
- PSPH (phosphoserine phosphatase)
- S100P (S100 calcium binding protein P)
- SLC24A3 (solute carrier family 24 member 3)
- ST6GALNAC5 (ST6 N-acetylgalactosaminide alpha-2,6-sialyltransferase 5)
- VEGFA (vascular endothelial growth factor A)

Gene set: BRD-K38625260_-666_A375_6.0_h_10.0_um
